Organism: Homo sapiens
Source: CM4AI KOLF21J CRISPRi Gene Perturbation Atlas, Harmonizome

Up-regulated genes (371):
A2ML1, AADAT, AARS2, ABHD12, ABTB2, ACAT1, ACOT9, ADCK1, AEBP1, AFG1L, AGO4, AGTRAP, AIF1, AK6, ANKZF1, ANTXR1, ANXA6, AP4M1, APCDD1L, API5, ARF4, ARHGAP10, ARHGAP19, ARHGEF6, ARID5B,
ARK2C, ARPIN, ARSG, ASCC2, ASTN2, ATCAY, ATP2C1, ATXN3, AUNIP, AURKB, BACC1, BAIAP2L1, BCAS2, BCKDHA, BCS1L, BLOC1S5, BLOC1S6, BRINP1, C6orf62, CALCOCO2, CASP9, CBLC, CCBE1, CCDC126, CCDC186,
CCNT2, CDC23, CDC25C, CDKN1C, CEP128, CEP72, CERS2, CFLAR, CGN, CHODL, CHP1, CHPT1, CLOCK, CNOT6L, COG4, COG6, COL13A1, COPS7B, CPEB3, CPT2, CRACR2B, CRYZ, CSTPP1, CTDSP2, CYB5D1,
CYP46A1, CYRIA, DACH2, DDX11, DDX23, DDX54, DEDD2, DERA, DHX29, DLD, DNAJA4, DNAJC16, DNAJC17, DNLZ, DNMBP, DPEP1, DSC2, EBLN2, ECH1, ECHDC2, EDRF1, EIF2B1, EIF4A3, EIF4E3, ELK3,
ENO2, EPN1, ESPL1, FAM117A, FAM124A, FASTKD3, FBXL13, FBXL14, FKBP8, FOXO3, FUBP3, FUT2, FUT9, GAK, GALK2, GALNT8, GATD3, GBE1, GCDH, GGPS1, GIT2, GK, GLMP, GNB1L, GRIK5,
GSS, GTF3C6, GVQW3, H4C8, HAUS3, HBS1L, HDAC6, HHLA1, HNRNPLL, HOMER2, HPCAL1, HSD17B14, HSPA13, HUS1B, ICAM3, IFT80, IGFBP2, IGSF3, IL17C, IMPA1, INO80E, INSIG1, IQCK, IRAK1BP1, ISOC1,
ITPR3, KBTBD6, KCNH8, KCNMA1, KCNQ2, KCNQ5, KCTD17, KDELR2, KDR, KGD4, KIAA1671, KIF26B, KIT, KNL1, KRCC1, L3MBTL1, LACTB2, LARGE1, LDB1, LINGO3, LMAN2L, LRP4, LRRC42, LRRN3, LSM1,
LZTS1, LZTS2, LZTS3, MAN1B1, MAP3K9, MAP7D3, MAPK8IP3, MEGF8, MEST, MINK1, MITD1, MKRN1, MLX, MRPS25, MTMR2, MTMR4, MTPAP, MYMX, MZF1, NAA50, NAPRT, NCBP3, NCKIPSD, NDST1, NDUFA2,
NEK4, NEU1, NFYA, NFYC, NIPA1, NKD1, NOC3L, NOMO1, NPR2, NRBP2, NRM, PACC1, PAK1IP1, PAPOLG, PAQR3, PCDH1, PCDHA13, PCDHGA5, PDCD4, PGRMC2, PGS1, PHF20, PHKA1, PIGT, PIKFYVE,
PIM2, PINX1, PITPNM1, PLA2R1, PLEKHF1, POLD1, POLR1G, POU3F1, PPARD, PPIP5K1, PPM1A, PPM1N, PPP1R11, PPP1R13L, PRICKLE2, PRKAB2, PRKACB, PRNP, PRPF39, PRPS2, PSMB8, PSMD6, PTGFRN, QSOX1, RAB11FIP2,
RAB7A, RAMP2, RANBP10, RANGAP1, RASA3, RBM43, RCN1, RDH5, RGL3, RGS9, RNF14, RNF145, RNF212, RNF40, RPAP1, RPRML, RPS6KB2, RPUSD2, RTKN2, SACM1L, SATB1, SEC14L5, SENP7, SERINC2, SETBP1,
SETD3, SH3BP1, SHMT1, SIX4, SKIC8, SLC14A1, SLC35B3, SLC39A3, SLC71A1, SMC4, SMIM14, SMIM15, SMIM19, SNCB, SNF8, SNRK, SNRNP48, SORT1, SPAG17, SPC24, SPPL2A, SPRY2, SPRYD7, SPTSSB, SSBP4,
SSR1, STIM1, STT3A, SV2A, SYF2, SYNDIG1, SYNGAP1, SYNGR2, SZRD1, TAC4, TANGO2, TBC1D15, TBCE, TCAIM, TCEAL9, TCOF1, TEDC2, TGFBR3, THRA, THUMPD3, TMC6, TMEM141, TMEM209, TMEM237, TMEM242,
TMEM41B, TMEM8B, TOM1L1, TRAPPC2L, TRIM25, TRIM56, TSFM, TSPAN4, TSPO, TTC14, TUBGCP2, TUT7, TWF1, UBAC2, UFC1, UNC5B, UNC5C, UQCC4, UTP25, VPS50, WDFY3, WDR19, WIPF1, XK, XNDC1N,
XRCC1, ZBTB49, ZC2HC1B, ZFTA, ZFYVE26, ZFYVE27, ZNF232, ZNF25, ZNF275, ZNF334, ZNF394, ZNF428, ZNF44, ZNF551, ZNF599, ZNF689, ZNF696, ZNF786, ZNRF2, ZSCAN23, ZWINT

Silenced gene: RPP30
